LJP006 HCC515 24H-HG-6-64-01-0.37
Homo sapiens, Enrichr library LINCS L1000 Chem Pert

Set type: genes differentially expressed after treatment with a drug or compound
Resource: https://clue.io/

Up-regulated or higher (59):
- AARS1 (alanyl-tRNA synthetase 1)
- ABCG1 (ATP binding cassette subfamily G member 1)
- AGR2 (anterior gradient 2, protein disulphide isomerase family member)
- ALDH2 (aldehyde dehydrogenase 2 family member)
- ALDH3A1 (aldehyde dehydrogenase 3 family member A1)
- ALG13 (ALG13 UDP-N-acetylglucosaminyltransferase subunit)
- AMACR (alpha-methylacyl-CoA racemase)
- ARHGEF2 (Rho/Rac guanine nucleotide exchange factor 2)
- ARMCX3 (armadillo repeat containing X-linked 3)
- ASAH1 (N-acylsphingosine amidohydrolase 1)
- ASNS (asparagine synthetase (glutamine-hydrolyzing))
- ATF4 (activating transcription factor 4)
- BEX3 (brain expressed X-linked 3)
- CARS1 (cysteinyl-tRNA synthetase 1)
- CBS (cystathionine beta-synthase)
- CHAC1 (ChaC glutathione specific gamma-glutamylcyclotransferase 1)
- CHI3L1 (chitinase 3 like 1)
- CST1 (cystatin SN)
- CXCL10 (C-X-C motif chemokine ligand 10)
- CXCL9 (C-X-C motif chemokine ligand 9)
- DDIT3 (DNA damage inducible transcript 3)
- DDX17 (DEAD-box helicase 17)
- EIF4EBP1 (eukaryotic translation initiation factor 4E binding protein 1)
- GDF15 (growth differentiation factor 15)
- GLUL (glutamate-ammonia ligase)
- HSP90B1 (heat shock protein 90 beta family member 1)
- IGKV1-5 (immunoglobulin kappa variable 1-5)
- LAMP3 (lysosome associated membrane protein 3)
- MB (myoglobin)
- MTHFD2 (methylenetetrahydrofolate dehydrogenase (NADP+ dependent) 2, methenyltetrahydrofolate cyclohydrolase)
- MTSS1 (MTSS I-BAR domain containing 1)
- MUC5B (mucin 5B, oligomeric mucus/gel-forming)
- MXRA5 (matrix remodeling associated 5)
- NARS1 (asparaginyl-tRNA synthetase 1)
- NUPR1 (nuclear protein 1, transcriptional regulator)
- PCK2 (phosphoenolpyruvate carboxykinase 2, mitochondrial)
- PHACTR2 (phosphatase and actin regulator 2)
- PHGDH (phosphoglycerate dehydrogenase)
- PLCB4 (phospholipase C beta 4)
- PRKAR1A (protein kinase cAMP-dependent type I regulatory subunit alpha)
- PSAT1 (phosphoserine aminotransferase 1)
- PYCR1 (pyrroline-5-carboxylate reductase 1)
- RGS1 (regulator of G protein signaling 1)
- SGCB (sarcoglycan beta)
- SHMT2 (serine hydroxymethyltransferase 2)
- SLC38A1 (solute carrier family 38 member 1)
- SNHG32 (small nucleolar RNA host gene 32)
- SPATA20 (spermatogenesis associated 20)
- TCEA2 (transcription elongation factor A2)
- TFF1 (trefoil factor 1)
- TPP1 (tripeptidyl peptidase 1)
- TRIB3 (tribbles pseudokinase 3)
- TSC22D3 (TSC22 domain family member 3)
- TTN (titin)
- TYROBP (transmembrane immune signaling adaptor TYROBP)
- WARS1 (tryptophanyl-tRNA synthetase 1)
- WIPI1 (WD repeat domain, phosphoinositide interacting 1)
- XPOT (exportin for tRNA)
- YARS1 (tyrosyl-tRNA synthetase 1)

Down-regulated or lower (60):
AKAP12, AKR1C3, ALDOC, ANPEP, ASF1B, ASPM, ATAD2, BUB1, CAV1, CCL2, CCNB2, CCNF, CDC25A, CDH1, CEP55, CKS2, CPM, CRYBG1, CXCL8, DLGAP5, ELANE, EZH2, FEN1, FLNA, FSD1,
GABRP, GATA2, GINS1, GINS2, GLDC, GTSE1, H2AX, HELLS, HMGA1, HSPA8, KIF23, KPNA2, KRT14, KRT15, MAD2L1, MKI67, MYBL1, MYBL2, NDC80, NEK2, NR2F1, PBK, PLK1, PRC1, PTX3,
RRM2, SDC2, SFN, SFRP1, SHCBP1, TPX2, TRIP13, TSPAN8, TUBB3, TUBB4B
